# BB-89-GD49_0.1uM

Organism: Homo sapiens
Source: Harmonizome dataset NIBR DRUG-seq U2OS MoA Box Gene Expression Profiles
Set type: drug perturbation
Association: gene-drug perturbation associations by differential expression of gene following drug perturbation
Measurement: gene expression by RNA-seq

Dose=0.1uM, phosphodiesterase PDE5A Inhibitors targeting PDE6A, PDE6G, PDE6H, PDE5A (Novartis, 5212)

Increased expression (1):
IL1A

Link: https://pubchem.ncbi.nlm.nih.gov/compound/5212
